Gene set: CPC018 A549 24H-triamcinolone-10.0
Species: Homo sapiens
Database: Enrichr library LINCS L1000 Chem Pert
Set type: genes differentially expressed after treatment with a drug or compound
Resource: https://clue.io/

Up-regulated or higher (83):
GPER1, CCDC59, AAK1, AREG, ABI2, CFLAR, ZNF451, PPIA, KATNA1, HPCAL1, ABCB6, HLA-F-AS1, PTGDR, CDC14A, JUN, ADRA2B, EDNRA, MIR9-1HG, BTBD2, NTRK2, ACKR4, COPS8, ARHGAP12, NPHP4, CUL5,
HHEX, XRCC4, PPFIBP2, DNAJC6, WNT7A, CXCL9, CTTN, CENPN, LST1, ELOC, PRCP, TIPARP, HS3ST3A1, PRB1, PRDX1, SLC5A6, LGI1, TNPO2, CAPN10, PTPN12, ATP6V0E1, EIF3M, C11orf71, ALDOB, ADRA2A,
NR4A3, IVD, HMBS, TRIM13, COPZ2, INHBA, VPS26C, CYTH1, ITGB5, ACAA2, APOE, IGFBP1, LAP3, CLCN7, COL4A3, ITGB4, ANK1, C1GALT1, HNRNPA3, NRG1, CCNB2, B9D2, ATP8A1, CUL3, CHCHD7,
DYNLL1, PLS1, GLP2R, ERG28, YIPF1, WSB2, NOX1, CCDC144A

Down-regulated or lower (71):
- ADCY9 (adenylate cyclase 9)
- ADGRE5 (adhesion G protein-coupled receptor E5)
- AGL (amylo-alpha-1,6-glucosidase and 4-alpha-glucanotransferase)
- AK2 (adenylate kinase 2)
- AKT1 (AKT serine/threonine kinase 1)
- AOX1 (aldehyde oxidase 1)
- APMAP (adipocyte plasma membrane associated protein)
- ARHGAP28 (Rho GTPase activating protein 28)
- ASGR1 (asialoglycoprotein receptor 1)
- ASPN (asporin)
- ATP2C1 (ATPase secretory pathway Ca2+ transporting 1)
- ATP8B2 (ATPase phospholipid transporting 8B2)
- ATXN7L1 (ataxin 7 like 1)
- BCL2L10 (BCL2 like 10)
- BRWD1 (bromodomain and WD repeat domain containing 1)
- BSPRY (B-box and SPRY domain containing)
- BTN2A2 (butyrophilin subfamily 2 member A2)
- CACNA1I (calcium voltage-gated channel subunit alpha1 I)
- CALR (calreticulin)
- CALY (calcyon neuron specific vesicular protein)
- CARMIL1 (capping protein regulator and myosin 1 linker 1)
- CAT (catalase)
- CD55 (CD55 molecule (Cromer blood group))
- CD7 (CD7 molecule)
- CDC14B (cell division cycle 14B)
- CDK10 (cyclin dependent kinase 10)
- CDKN2D (cyclin dependent kinase inhibitor 2D)
- CEACAM3 (CEA cell adhesion molecule 3)
- CLN5 (CLN5 lysosomal BMP synthase)
- CLPTM1 (CLPTM1 regulator of GABA type A receptor forward trafficking)
- CMAS (cytidine monophosphate N-acetylneuraminic acid synthetase)
- CNOT4 (CCR4-NOT transcription complex subunit 4)
- CNOT6 (CCR4-NOT transcription complex subunit 6)
- CRIPT (CXXC repeat containing interactor of PDZ3 domain)
- CYLD (CYLD lysine 63 deubiquitinase)
- DNASE1L1 (deoxyribonuclease 1 like 1)
- DRP2 (dystrophin related protein 2)
- EAF2 (ELL associated factor 2)
- EDEM1 (ER degradation enhancing alpha-mannosidase like protein 1)
- EID1 (EP300 interacting inhibitor of differentiation 1)
- ENPP1 (ectonucleotide pyrophosphatase/phosphodiesterase 1)
- EPHA3 (EPH receptor A3)
- ERLIN1 (ER lipid raft associated 1)
- FDFT1 (farnesyl-diphosphate farnesyltransferase 1)
- GABRP (gamma-aminobutyric acid type A receptor subunit pi)
- GDPD5 (glycerophosphodiester phosphodiesterase domain containing 5)
- GTF2E2 (general transcription factor IIE subunit 2)
- GTPBP1 (GTP binding protein 1)
- HLA-DRA (major histocompatibility complex, class II, DR alpha)
- HTATSF1 (HIV-1 Tat specific factor 1)
- KNL1 (kinetochore scaffold 1)
- LDLRAP1 (low density lipoprotein receptor adaptor protein 1)
- LLPH (LLP homolog, long-term synaptic facilitation factor)
- MIS18A (MIS18 kinetochore protein A)
- MST1R (macrophage stimulating 1 receptor)
- MVB12B (multivesicular body subunit 12B)
- PPP2R5D (protein phosphatase 2 regulatory subunit B'delta)
- PROS1 (protein S)
- PRPF18 (pre-mRNA processing factor 18)
- PRR5 (proline rich 5)
- PSMD4 (proteasome 26S subunit ubiquitin receptor, non-ATPase 4)
- PTPN21 (protein tyrosine phosphatase non-receptor type 21)
- RAC2 (Rac family small GTPase 2)
- SH3BP5 (SH3 domain binding protein 5)
- SNHG20 (small nucleolar RNA host gene 20)
- SNX6 (sorting nexin 6)
- SPIDR (scaffold protein involved in DNA repair)
- TMEM230 (transmembrane protein 230)
- TP53BP2 (tumor protein p53 binding protein 2)
- TSPAN4 (tetraspanin 4)
- UTP25 (UTP25 small subunit processome component)
